CPC012 A375 6H-BRD-K74797618-10.0
Homo sapiens, Enrichr library LINCS L1000 Chem Pert

Set type: genes differentially expressed after treatment with a drug or compound
Resource: https://clue.io/

Up-regulated or higher (56):
ADAMTS7, APOOL, ARHGAP19, ARHGAP33, ARHGAP35, ATP6V0A1, C11orf71, C1orf116, CALU, CAPN10, CCDC59, CCND2, CCR9, CEP104, CEP72, COL2A1, COPZ2, CORO1A, DYSF, ELF5, EN1, ESR1, GAPDH, GTF2E2, HEMK1,
HNF4G, IER3IP1, IL27RA, INKA2, LILRB3, NCK2, NPR2, NPTN, ODR4, P4HA2, POLR1HASP, PRCP, PTPN21, RAD50, RPA1, RREB1, ST8SIA3, SZRD1, TM4SF1, UTP14A, ZNF839, ZNF84, ZNF93, ZNHIT1, ZNRF4,
ZP2, ZPBP, ZRSR2, ZSCAN12, ZYX, ZZEF1

Down-regulated or lower (34):
- ABLIM1 (actin binding LIM protein 1)
- API5 (apoptosis inhibitor 5)
- AQP1 (aquaporin 1 (Colton blood group))
- ARHGEF12 (Rho guanine nucleotide exchange factor 12)
- ASS1 (argininosuccinate synthase 1)
- ATG12 (autophagy related 12)
- ATP6V1C1 (ATPase H+ transporting V1 subunit C1)
- BCR (BCR activator of RhoGEF and GTPase)
- BTG3 (BTG anti-proliferation factor 3)
- CD6 (CD6 molecule)
- CGREF1 (cell growth regulator with EF-hand domain 1)
- COG2 (component of oligomeric golgi complex 2)
- COPB2 (coat protein complex I subunit beta 2)
- CROCCP2 (CROCC pseudogene 2)
- CYP2A7 (cytochrome P450 family 2 subfamily A member 7)
- CYP3A43 (cytochrome P450 family 3 subfamily A member 43)
- DENND3 (DENN domain containing 3)
- DENR (density regulated re-initiation and release factor)
- DMPK (DM1 protein kinase)
- ERLIN1 (ER lipid raft associated 1)
- ETV1 (ETS variant transcription factor 1)
- FGA (fibrinogen alpha chain)
- GTF2I (general transcription factor IIi)
- HBS1L (HBS1 like translational GTPase)
- IQGAP1 (IQ motif containing GTPase activating protein 1)
- MAPKAPK2 (MAPK activated protein kinase 2)
- NALF2 (NALCN channel auxiliary factor 2)
- NGRN (neugrin, neurite outgrowth associated)
- PGRMC1 (progesterone receptor membrane component 1)
- RECK (reversion inducing cysteine rich protein with kazal motifs)
- RLBP1 (retinaldehyde binding protein 1)
- TMCO1 (transmembrane and coiled-coil domains 1)
- USP6NL (USP6 N-terminal like)
- WASHC5 (WASH complex subunit 5)
